Gene set: Genes Up-Regulated In iSPNs Of R6/2 Vs WT PMID32681824
Species: Homo sapiens
Database: Enrichr library HDSigDB Human 2021
Study: PMID:32681824
Set type: gene signatures collected for Huntington's disease research
Resource: https://www.hdinhd.org/

Genes (273):
MBD5, KLHDC10, TMEM117, GRIP1, EXOC6B, LRFN5, DLGAP1, RALGAPA1, TMEM178B, AMBRA1, FGF12, ENAH, LPP, EPHA5, NYAP2, L3MBTL3, CMIP, TENM1, ADK, NAV3, PDZRN4, PDE4D, CSPP1, SMG6, ST7L,
SGCD, KMT5B, IRF2, CREBBP, SNRNP70, BBX, PAFAH1B1, AGBL4, FMN2, MAST2, GMDS, EDA, SLIT2, SOS2, PAM, CDH18, PAK5, NDST3, CFAP54, BAZ2B, HCN1, ZFHX3, USP34, MAGI3, SLC24A3,
ZNF608, STXBP6, ACYP2, MGAT4C, ZNF804A, HTR2C, PRRC2C, CCDC88A, SLC8A1, BICD1, ATP6V0A1, MIX23, PRKDC, MAP2, ROCK1, KCNH7, APC, GPC6, ANK2, KANSL1, SPHKAP, PBX1, EXOC4, ROBO1, NXPE4,
BTAF1, CLASP2, CACNG7, PHIP, WDFY3, DLG1, DENND1A, SRGAP2, FAM193A, RANBP17, YWHAE, DPYD, PTPRG, GPATCH8, STXBP5L, ARIH1, CMSS1, NF1, TRA2A, EML6, RTN3, UBE3A, NFYC, PDSS2, KLF12,
ZMYM4, VCL, DNAJC1, SETBP1, PTCHD4, MAGI2, ST7, LSAMP, ARB2A, GRIA1, EPHA6, BRINP3, NSUN7, ST3GAL3, CCNL2, VSNL1, FOXN3, ZBTB20, KDM6A, EP300, FGD4, PTPN9, SGIP1, CDC42BPA, KIF21A,
DENND1B, KHDRBS2, ADAMTS6, TAF15, UNC5D, KLHL1, PRKG1, COG5, PAN3, GBF1, UBC, UTY, KCND3, EDIL3, PSME4, CDH10, RALYL, NRG3, TENM3, POU6F2, ERC2, ARID5B, GIGYF2, POLR2A, CAMK2D,
LIN28B, PPP6R3, SLC44A5, COL25A1, MAGI1, ATAD2B, AIG1, FSTL5, TXLNG, NRXN1, GNAQ, XKR4, SP4, ABLIM1, PDE1A, PCDH11Y, GPR149, KCNQ1, NR6A1, KIAA0825, KCNJ3, TNRC6B, UBB, ANKRD12, PCDH10,
CPEB3, BCAS3, ERC1, ZC3H12B, PIP5K1B, SNAP25, CNTN6, CNTNAP5, CCSER1, GNAS, NR3C2, FRMD4A, MCU, GUF1, DLC1, NALCN, GPM6A, TCF4, PPM1L, ITCH, SCAPER, PRICKLE2, TSPAN5, NIPBL, HDAC8,
PCDH9, TTR, MNAT1, NPAS3, FMNL2, LIN7A, HSPA8, OLFM3, NCOR1, SLIT1, PID1, ATXN7, CACNA2D1, ITGAV, CDH12, STRN3, CCDC85A, PARP8, LRCH3, SFMBT2, SSH2, SHANK2, ANO4, SENP6, MLIP,
DNAJC6, HSP90AB1, LHFPL3, SCN9A, SNRNP48, STK3, EXT1, CDK14, ZFHX4, DOK6, RSRC1, SOBP, BTBD9, MPDZ, DMD, VPS54, DYNC1I1, GABRB1, MITF, ARHGAP26, EPB41L4B, NHS, TNR, EHBP1, MEIS1,
HSP90AB3P, DNAAF9, USP29, NCAM2, EFNA5, RUFY3, TRIP12, PPP2R3A, EIF4G3, MID1, FAM135B, PCDH15, LIMS1, ZWINT, CEP164, PPFIA2, PCDH11X, SNTG1, MAPK10, PPM1H, ZNF804B, FBXL17, OGT
